Organism: Homo sapiens
Source: Harmonizome dataset CM4AI KOLF21J CRISPRi Gene Perturbation Atlas
Set type: gene perturbation
Association: gene-gene perturbation associations by differential expression of gene A following perturbation of gene B
Measurement: gene expression by RNA-seq

Increased expression (243):
MGAM FIGNL1 INSM1 EDAR GBP6 GMFG SCN10A UBE2U C10orf67 FAM90A26 MMP12 MUSK SULT2A1 CPB2 OR2B6 PLCXD3 RNASE9 BHMT MEIKIN ATOH1 PFN4 WNK4 SH2D1B FAM180A EPPIN
AKR1C2 SLC6A19 UGT1A8 PGAM4 PDE6C TMEM176B ROBO4 SERPINA11 NPAP1 SLC26A9 DRICH1 GJA10 CLXN CPB1 CLEC14A LRRC61 MRC1 VCX ASGR2 CRYAA SMIM5 SFTPB LILRB4 SIGLEC7 ADH1A
CIITA TNIP3 C11orf86 TRIM73 CXCL2 STEAP4 SRL SPMIP7 TMOD4 OTOF ROPN1L GPX5 GPR33 SPATA31G1 STMN4 SAG C10orf53 EIF2S3B VSIR TEKTL1 CIMAP1B CIBAR2 LY6L GLYATL1B CATSPERZ
VXN RTL5 FYB1 REP15 ABCA8 TLR8 TNFRSF14 TEX101 MAGEB3 PTPRH KLHL33 OAS1 OR4N2 CYP26C1 TFEC C1QTNF9 GATA2 OR7D2 GDF9 PLEK2 SAMD14 IL1R1 VCX3A NR0B1 CCR9
SLCO1B3 CCL27 DEFB134 GPBAR1 OR56B1 APOC2 FIBIN RERGL WFDC10A C2CD4B FOXP3 KLK15 EGR3 TGM1 SIRPG CHRNA6 ITGAX POTEC ADGRF5 MRLN EBF2 OR56A4 A3GALT2 PCDHGB5 CMTM5
EDN3 GCOM1 NTSR2 ABCA10 DGCR6 IL21R KAZALD1 C19orf84 CDH19 SLCO2B1 CTXN2 CTRB1 SMCO3 PRSS22 PSG3 BTBD16 TPRX1 DCT DDX53 ALDH3A1 GPR142 PLA2G2C OPTC ESPNL LMX1A
PHOX2A SLC38A8 GRM6 FOXG1 LPA LY96 DEFB123 ITGB2 NRGN ZC3H11B GHRH CD34 PITX2 MNX1 ANKRD30A NR5A1 GFRAL AHSG CC2D2B ABO ABCA13 SEC61A2 KANSL1 HEMK1 S100A6
PIP5KL1 PRDM6 KDR NEURL1 COL8A2 BCL2L10 SNX3 NOVA1 NPIPA6 GLYR1 TTI2 CACNA2D1 TPRN SMIM31 CLEC6A ID3 ITGBL1 RASL10A GAGE10 PLVAP MYL3 KCTD7 ALDH5A1 SDAD1 NAA40
SYNC CENPH SP6 ANXA9 NR4A2 SLC25A26 RPS21-DT GSG1 ZNF71 APOBEC4 TNNI1 IVD SCFD1 MCM9 MOSPD3 PKNOX2 KIAA0319L ZNF211 PRPS2 SGO1 POLR3G SRP72 ABCB7 SLU7 EPHA7
GNL3 ARHGAP10 BTBD3 PSMC4 TRIM21 SMIM29 CNOT6 TDP2 XK PRKCE ATAD2B KIAA0319 TGFB1 HADHB UNC5A TACR3 HIRIP3 UBL3

Decreased expression (112):
- SYCE3 (synaptonemal complex central element protein 3)
- SCN4B (sodium voltage-gated channel beta subunit 4)
- TRPA1 (transient receptor potential cation channel subfamily A member 1)
- AMY2B (amylase alpha 2B)
- ACADL (acyl-CoA dehydrogenase long chain)
- CHTF8 (chromosome transmission fidelity factor 8)
- TAFA3 (TAFA chemokine like family member 3)
- MINAR2 (membrane integral NOTCH2 associated receptor 2)
- PLXNA2 (plexin A2)
- TRAF3IP3 (TRAF3 interacting protein 3)
- AMDHD1 (amidohydrolase domain containing 1)
- ASAH2 (N-acylsphingosine amidohydrolase 2)
- EBF3 (EBF transcription factor 3)
- CCDC158 (coiled-coil domain containing 158)
- KCNK2 (potassium two pore domain channel subfamily K member 2)
- AMIGO1 (adhesion molecule with Ig like domain 1)
- GYS2 (glycogen synthase 2)
- TMC2 (transmembrane channel like 2)
- DNAJA2 (DnaJ heat shock protein family (Hsp40) member A2)
- CNTFR (ciliary neurotrophic factor receptor)
- CCDC92 (coiled-coil domain containing 92)
- ULBP3 (UL16 binding protein 3)
- OR2A5 (olfactory receptor family 2 subfamily A member 5)
- GJA9 (gap junction protein alpha 9)
- PDLIM4 (PDZ and LIM domain 4)
- DUSP15 (dual specificity phosphatase 15)
- SLC15A5 (solute carrier family 15 member 5)
- MS4A15 (membrane spanning 4-domains A15)
- CELA1 (chymotrypsin like elastase 1)
- RASSF6 (Ras association domain family member 6)
- KLHL3 (kelch like family member 3)
- BTNL2 (butyrophilin like 2)
- ADAM7 (ADAM metallopeptidase domain 7)
- LRRC3 (leucine rich repeat containing 3)
- KCNA1 (potassium voltage-gated channel subfamily A member 1)
- ADAP1 (ArfGAP with dual PH domains 1)
- PCDH19 (protocadherin 19)
- CSDC2 (cold shock domain containing C2)
- ETV3L (ETS variant transcription factor 3 like)
- GABRR1 (gamma-aminobutyric acid type A receptor subunit rho1)
- DNMT1 (DNA methyltransferase 1)
- NAT2 (N-acetyltransferase 2)
- LOXHD1 (lipoxygenase homology PLAT domains 1)
- TTC22 (tetratricopeptide repeat domain 22)
- SLC5A4 (solute carrier family 5 member 4)
- FANCI (FA complementation group I)
- FANK1 (fibronectin type III and ankyrin repeat domains 1)
- SMU1 (SMU1 DNA replication regulator and spliceosomal factor)
- FMO5 (flavin containing dimethylaniline monoxygenase 5)
- POLR3E (RNA polymerase III subunit E)
- IQGAP3 (IQ motif containing GTPase activating protein 3)
- ZNF536 (zinc finger protein 536)
- SLC16A8 (solute carrier family 16 member 8)
- FBXO48 (F-box protein 48)
- CDH23 (cadherin related 23)
- KRAS (KRas proto-oncogene, GTPase)
- BICRA (BRD4 interacting chromatin remodeling complex associated protein)
- KLHDC3 (kelch domain containing 3)
- SHTN1 (shootin 1)
- KLB (klotho beta)
- HTR1E (5-hydroxytryptamine receptor 1E)
- NRG1 (neuregulin 1)
- VSIG1 (V-set and immunoglobulin domain containing 1)
- RGS17 (regulator of G protein signaling 17)
- TRABD2A (TraB domain containing 2A)
- SNU13 (small nuclear ribonucleoprotein 13)
- DCC (DCC netrin 1 receptor)
- CCDC73 (coiled-coil domain containing 73)
- RASL11A (RAS like family 11 member A)
- CCDC81 (coiled-coil domain containing 81)
- ASH1L (ASH1 like histone lysine methyltransferase)
- UGT3A2 (UDP glycosyltransferase family 3 member A2)
- GPR179 (G protein-coupled receptor 179)
- NUBP2 (NUBP iron-sulfur cluster assembly factor 2, cytosolic)
- MED1 (mediator complex subunit 1)
- GPC4 (glypican 4)
- ADAM11 (ADAM metallopeptidase domain 11)
- ZC3H11A (zinc finger CCCH-type containing 11A)
- XIAP (X-linked inhibitor of apoptosis)
- IFT38 (intraflagellar transport 38)
- CEP85L (centrosomal protein 85L)
- RPL23 (ribosomal protein L23)
- UBXN6 (UBX domain protein 6)
- TMEM183A (transmembrane protein 183A)
- RARG (retinoic acid receptor gamma)
- UNC13B (unc-13 homolog B)
- ZIC2 (Zic family zinc finger 2)
- COL2A1 (collagen type II alpha 1 chain)
- CSRP2 (cysteine and glycine rich protein 2)
- PSMB10 (proteasome 20S subunit beta 10)
- TTC5 (tetratricopeptide repeat domain 5)
- STXBP3 (syntaxin binding protein 3)
- PNKD (PNKD metallo-beta-lactamase domain containing)
- SNRPB (small nuclear ribonucleoprotein polypeptides B and B1)
- CETN3 (centrin 3)
- ZNF511 (zinc finger protein 511)
- AMMECR1L (AMMECR1 like)
- MRPL32 (mitochondrial ribosomal protein L32)
- C2CD3 (C2 domain containing 3 centriole elongation regulator)
- ZNF79 (zinc finger protein 79)
- SMIM18 (small integral membrane protein 18)
- FAM217B (family with sequence similarity 217 member B)
- VAMP8 (vesicle associated membrane protein 8)
- CAP1 (cyclase associated actin cytoskeleton regulatory protein 1)
- ADAMTSL3 (ADAMTS like 3)
- RIOX1 (ribosomal oxygenase 1)
- SUMF1 (sulfatase modifying factor 1)
- ZNF33B (zinc finger protein 33B)
- ZNF821 (zinc finger protein 821)
- PHTF1 (putative homeodomain transcription factor 1)
- MDM2 (MDM2 proto-oncogene)
- ENTPD4 (ectonucleoside triphosphate diphosphohydrolase 4)

Gene set: CCER2
coiled-coil glutamate rich protein 2 (NCBI Entrez Gene Database, 643669)
